PRDX5
Homo sapiens, Harmonizome dataset CM4AI KOLF21J CRISPRi Gene Perturbation Atlas

peroxiredoxin 5. This gene encodes a member of the peroxiredoxin family of antioxidant enzymes, which reduce hydrogen peroxide and alkyl hydroperoxides. The encoded protein may play an antioxidant protective role in different tissues under normal conditions and during inflammatory processes. This protein interacts with peroxisome receptor 1. The crystal structure of this protein in its reduced form has been resolved to 1.5 angstrom resolution. This gene uses alternate in-frame translation initiation sites to generate mitochondrial or peroxisomal/cytoplasmic forms. Three transcript variants encoding distinct isoforms have been identified for this gene. [provided by RefSeq, Jul 2008] (NCBI Entrez Gene Database, 25824)

Set type: gene perturbation
Association: gene-gene perturbation associations by differential expression of gene A following perturbation of gene B
Measurement: gene expression by RNA-seq

Increased expression (242):
HLX, KCNJ9, SYCP3, DMRTC1B, SCNN1G, CIITA, SHCBP1L, SPINT3, UBE2U, CYP4F12, F7, TNFRSF9, PDZD9, FOXA1, UCN, SLC5A9, SLC5A7, SCGN, SCG2, SERPINA10, NANOS3, TXNDC2, ADRB2, CD163, PCDHB9,
PTGER2, KIAA2012, CRH, ABCA4, SLC10A4, LEP, SGCA, CCDC83, RNASEL, PRSS21, ABRA, PASD1, NRGN, ICAM4, PAPOLB, TPPP, CPB2, ACVRL1, MLNR, S100A3, UBE2B, TBATA, B3GNT9, BMP2, CPLX4,
ZNF664-RFLNA, LDHC, GPR179, THSD8, PTH1R, CAPN9, ALX3, MYH8, MYH3, HTRA4, FMOD, TBC1D3L, APOBEC3H, CYC1, FBXO22, NECTIN4, RIPOR2, C17orf114, H3C13, LHFPL7, PEAK3, CPHXL, MEIOSIN, CFAP206, RNF227,
MINAR1, GMCL2, ALPG, PRG4, OR10AG1, CAPN8, GOLGA6L4, AGT, GAPDHS, NXPE2, TEX101, ACOT1, IL12RB1, LOC124906892, ERAS, TBX20, SLC22A11, CATSPERD, PTP4A1, C9, SBSN, S100B, CREB3L3, ZNF257, SEMA3G,
PRRT4, MYH13, GZMM, TMCO2, OR2AT4, SLC22A14, ZNF366, CLEC4D, MAB21L3, MAB21L1, POU2AF1, HCLS1, ALOXE3, COMP, HSPBP1, P2RX1, INHA, KLF1, TIGD3, PRKACG, PLEKHN1, CNTF, GPR12, CXCR6, PKHD1L1,
KRT222, GLOD5, DUOX2, SIAH3, SFRP4, CTRB1, SLC25A31, GFY, GPR149, LMX1A, C10orf105, ZBTB7B, SLC17A3, ITGAM, OR5B2, GPR62, PLAC8, IGF2, KLK5, LY96, EPHA5, TMPPE, MORN5, CDH17, KLHDC8A,
PRSS38, UFSP1, SERPINC1, MPZL2, ADAM20, TTC36, CPO, PATE1, RNF224, CEP295NL, FZD1, PARP15, PDCD6, MST1R, ASAH2, IL37, OR1J1, AHSG, PRF1, TIGIT, FADS6, PSORS1C1, ANGPTL5, ABCA13, IL13RA2,
KCNH3, DPM3, UQCRQ, SBNO1, STBD1, KIAA1671, CHID1, JAG2, MTFMT, GRIA3, ANAPC5, PYCR1, RIC1, AP3S1, REEP1, FYB2, CDIN1, P2RX5, DCLRE1A, POLM, ARHGAP44, RNF139, PBXIP1, UBE4A, GLRX,
GLB1L2, WWP2, KLLN, GALR3, LDB3, FKBP15, PRKAB2, SMYD5, SNRNP40, NDUFAF7, EFCAB6, LRP6, HTATIP2, EXT2, C2orf76, FGFR2, SHISAL1, PPID, TFAP2C, CEP68, IPO13, NUP37, DDX10, C11orf65, TIGD7,
NDUFA10, PYGO2, ZNF510, RAD52, IL1RAPL1, GTSE1, ZBTB12, ANKS1B, ZNF140, DACT3, ZNF322, SHOC2, GLRX5, CAPG, ATP10D, THAP3, MEGF8

Decreased expression (107):
MYLK3, TPCN2, PLXNA3, SLC31A1, BCOR, PRDX5, ARHGAP19, DDX18, DUSP7, SPATA20, ARL11, MARCHF4, CCDC7, SCYL3, STYK1, TRMT112, TEKT3, SVEP1, SPTLC3, MAPK8IP2, GEMIN7, MST1, AMBP, IER5L, SHOX,
ACAD11, OPN1SW, SLC5A11, ABCA2, SERTM1, LHX6, GHRHR, PSD2, GABRA1, SYNPO2L, SPMIP6, OXTR, LAMA4, RIBC1, UPK1A, PELI3, CCDC170, ADRA2A, EHMT1, NUTM1, PYGL, TSPAN14, CCDC25, B3GALT1, AOC2,
CIB1, AHNAK, RAB3D, ICOSLG, ACE, SLC17A7, PGM2, CALM3, ZNF776, RNF103, THYN1, CFAP161, KCNK1, MCOLN3, CEP85L, DNAJB7, KAT6B, CPNE8, MZT2A, DUSP22, SLC25A4, SPINK5, LRRC59, MLXIP, MFSD12,
ISG20L2, GLB1, PGP, TRPC4AP, PCSK2, MTFR2, KLHL11, ISYNA1, B4GALT3, CCDC186, PPP2R5C, DSTYK, CRTAP, MAGEE1, TPST2, SDC1, DVL3, TRERF1, NMNAT3, SEC16A, ACOXL, NDUFS5, COL4A3, MMP11, DEPDC1,
KLC3, NBPF26, FZD5, TULP3, TET3, AMOTL1, PDGFRA
